cinchonidine-1780
Homo sapiens, Harmonizome dataset CMAP Signatures of Differentially Expressed Genes for Small Molecules

Set type: small molecule perturbation
Association: gene-small molecule associations by differential expression of gene following small molecule perturbation
Measurement: gene expression by microarray

Increased expression (99):
ACOX3, ADAMTS12, ADAMTS2, AKAP10, ALOXE3, AMBRA1, APOC4, ARTN, ATXN1, B3GALT4, C1QTNF3, CALM3, CAPN10, CDHR2, CENPI, CLCN7, CLDN15, COL9A2, COPZ2, CPOX, CTNNBIP1, CXCR3, DEF8, DUSP2, DYRK2,
ENTREP1, ERCC6L, FASTK, FMOD, GCLM, GLIPR1, GLS, GLYR1, GMEB1, GNPTAB, GP2, HDAC5, HS2ST1, IDH3G, IRF2BP1, KBTBD4, KLHL21, KRT32, L3MBTL1, LANCL1, LAT2, LENEP, LGALS9, LOXL3, LSM5,
MAPKBP1, MAST2, MBNL2, MYL10, NCOA3, NRGN, NUDT4, PALM, PDIA4, PER1, PHKG1, PKIG, PKNOX2, PLA2G15, PLXNA1, PPP2R1B, PTK2, PTTG3P, RAB6B, RASGRP2, SLC10A3, SLC11A1, SLC22A7, SLC27A5, SLC2A1,
SNAPC4, SPG7, SPTB, STARD5, SUGP1, SUPT7L, TMEM94, TNFRSF21, TNIK, TNN, TNNT1, TOP3A, TRD, TUBA3C, TULP3, U2AF2, WWP2, YLPM1, ZC3H12A, ZFYVE9, ZNF142, ZNF419, ZNF614, ZNF764

Decreased expression (100):
- ABHD3 (abhydrolase domain containing 3, phospholipase)
- ACP2 (acid phosphatase 2, lysosomal)
- ACVR2B (activin A receptor type 2B)
- ANKFY1 (ankyrin repeat and FYVE domain containing 1)
- APIP (APAF1 interacting protein)
- APPL1 (adaptor protein, phosphotyrosine interacting with PH domain and leucine zipper 1)
- ARHGAP15 (Rho GTPase activating protein 15)
- ATXN2 (ataxin 2)
- B3GNT2 (UDP-GlcNAc:betaGal beta-1,3-N-acetylglucosaminyltransferase 2)
- BCL10 (BCL10 immune signaling adaptor)
- BMS1 (BMS1 ribosome biogenesis factor)
- C6orf47 (chromosome 6 open reading frame 47)
- CAPN1 (calpain 1)
- CASZ1 (castor zinc finger 1)
- CD38 (CD38 molecule)
- CEP83 (centrosomal protein 83)
- CNPY3 (canopy FGF signaling regulator 3)
- CS (citrate synthase)
- DERL2 (derlin 2)
- DNAAF2 (dynein axonemal assembly factor 2)
- DNAJB6 (DnaJ heat shock protein family (Hsp40) member B6)
- DRAP1 (DR1 associated protein 1)
- EDEM2 (ER degradation enhancing alpha-mannosidase like protein 2)
- FAM222B (family with sequence similarity 222 member B)
- FGD1 (FYVE, RhoGEF and PH domain containing 1)
- FGF4 (fibroblast growth factor 4)
- FOXK2 (forkhead box K2)
- FPGS (folylpolyglutamate synthase)
- FURIN (furin, paired basic amino acid cleaving enzyme)
- FXN (frataxin)
- GPATCH2 (G-patch domain containing 2)
- GPD1L (glycerol-3-phosphate dehydrogenase 1 like)
- GTF2I (general transcription factor IIi)
- HSPB1 (heat shock protein family B (small) member 1)
- IGKV1D-13 (immunoglobulin kappa variable 1D-13)
- IKZF5 (IKAROS family zinc finger 5)
- IL18 (interleukin 18)
- IMPDH1 (inosine monophosphate dehydrogenase 1)
- INPP1 (inositol polyphosphate-1-phosphatase)
- ISOC2 (isochorismatase domain containing 2)
- KAT2A (lysine acetyltransferase 2A)
- KCNK5 (potassium two pore domain channel subfamily K member 5)
- KCTD3 (potassium channel tetramerization domain containing 3)
- KDM7A (lysine demethylase 7A)
- KIFAP3 (kinesin associated protein 3)
- LAS1L (LAS1 like ribosome biogenesis factor)
- LBR (lamin B receptor)
- LILRB4 (leukocyte immunoglobulin like receptor B4)
- MAPK3 (mitogen-activated protein kinase 3)
- MAPKAP1 (MAPK associated protein 1)
- MMP9 (matrix metallopeptidase 9)
- MMS19 (MMS19 cytosolic iron-sulfur assembly component)
- MRM3 (mitochondrial rRNA methyltransferase 3)
- MRPL35 (mitochondrial ribosomal protein L35)
- MRPS34 (mitochondrial ribosomal protein S34)
- MTERF1 (mitochondrial transcription termination factor 1)
- MYBBP1A (MYB binding protein 1a)
- NECAB3 (N-terminal EF-hand calcium binding protein 3)
- NHEJ1 (non-homologous end joining factor 1)
- NRBP1 (nuclear receptor binding protein 1)
- OPHN1 (oligophrenin 1)
- PAK1IP1 (PAK1 interacting protein 1)
- PARP16 (poly(ADP-ribose) polymerase family member 16)
- PCYT2 (phosphate cytidylyltransferase 2, ethanolamine)
- PDHX (pyruvate dehydrogenase complex component X)
- PES1 (pescadillo ribosomal biogenesis factor 1)
- PEX26 (peroxisomal biogenesis factor 26)
- PIM2 (Pim-2 proto-oncogene, serine/threonine kinase)
- PJA1 (praja ring finger ubiquitin ligase 1)
- PLEKHF2 (pleckstrin homology and FYVE domain containing 2)
- PLGRKT (plasminogen receptor with a C-terminal lysine)
- PLOD1 (procollagen-lysine,2-oxoglutarate 5-dioxygenase 1)
- PRCC (proline rich mitotic checkpoint control factor)
- PRTN3 (proteinase 3)
- PSMC4 (proteasome 26S subunit, ATPase 4)
- PSTPIP2 (proline-serine-threonine phosphatase interacting protein 2)
- PWP2 (PWP2 small subunit processome component)
- RASA2 (RAS p21 protein activator 2)
- RNF170 (ring finger protein 170)
- RNF44 (ring finger protein 44)
- RPRD2 (regulation of nuclear pre-mRNA domain containing 2)
- RUVBL1 (RuvB like AAA ATPase 1)
- SDHAF3 (succinate dehydrogenase complex assembly factor 3)
- SLC35F2 (solute carrier family 35 member F2)
- SLC43A1 (solute carrier family 43 member 1)
- SLC9A8 (solute carrier family 9 member A8)
- SNX17 (sorting nexin 17)
- SPECC1L (sperm antigen with calponin homology and coiled-coil domains 1 like)
- SPON2 (spondin 2)
- TENT5A (terminal nucleotidyltransferase 5A)
- THG1L (tRNA-histidine guanylyltransferase 1 like)
- TIAM2 (TIAM Rac1 associated GEF 2)
- TMEM109 (transmembrane protein 109)
- TNFRSF12A (TNF receptor superfamily member 12A)
- UROS (uroporphyrinogen III synthase)
- VPS37B (VPS37B subunit of ESCRT-I)
- WDR18 (WD repeat domain 18)
- ZEB2 (zinc finger E-box binding homeobox 2)
- ZNF14 (zinc finger protein 14)
- ZNF175 (zinc finger protein 175)
